Organism: Homo sapiens
Source: Enrichr library LINCS L1000 Chem Pert
Set type: genes differentially expressed after treatment with a drug or compound
Resource: https://clue.io/

Up-regulated or higher (53):
- ADARB1 (adenosine deaminase RNA specific B1)
- ADH5 (alcohol dehydrogenase 5 (class III), chi polypeptide)
- APOA1 (apolipoprotein A1)
- APOOL (apolipoprotein O like)
- ATP2B3 (ATPase plasma membrane Ca2+ transporting 3)
- BTF3P11 (basic transcription factor 3 pseudogene 11)
- C11orf71 (chromosome 11 open reading frame 71)
- CALHM2 (calcium homeostasis modulator family member 2)
- CALU (calumenin)
- CCDC59 (coiled-coil domain containing 59)
- CD44 (CD44 molecule (IN blood group))
- CMAS (cytidine monophosphate N-acetylneuraminic acid synthetase)
- COPS7B (COP9 signalosome subunit 7B)
- COPS8 (COP9 signalosome subunit 8)
- EPHX2 (epoxide hydrolase 2)
- GTF2E2 (general transcription factor IIE subunit 2)
- HSPG2 (heparan sulfate proteoglycan 2)
- HSPH1 (heat shock protein family H (Hsp110) member 1)
- IBTK (inhibitor of Bruton tyrosine kinase)
- IFNGR1 (interferon gamma receptor 1)
- IGHM (immunoglobulin heavy constant mu)
- KLHL26 (kelch like family member 26)
- MAPRE3 (microtubule associated protein RP/EB family member 3)
- MCTP1 (multiple C2 and transmembrane domain containing 1)
- MELK (maternal embryonic leucine zipper kinase)
- MSX1 (msh homeobox 1)
- NOX4 (NADPH oxidase 4)
- NPEPL1 (aminopeptidase like 1)
- NPM1 (nucleophosmin 1)
- NPM3 (nucleophosmin/nucleoplasmin 3)
- NR3C1 (nuclear receptor subfamily 3 group C member 1)
- NR4A3 (nuclear receptor subfamily 4 group A member 3)
- NRG1 (neuregulin 1)
- PKLR (pyruvate kinase L/R)
- PPP1R14B (protein phosphatase 1 regulatory inhibitor subunit 14B)
- PRAMEF11 (PRAME family member 11)
- PRAMEF12 (PRAME family member 12)
- PRCP (prolylcarboxypeptidase)
- PSORS1C2 (psoriasis susceptibility 1 candidate 2)
- PTK2B (protein tyrosine kinase 2 beta)
- PTPN21 (protein tyrosine phosphatase non-receptor type 21)
- PTPRF (protein tyrosine phosphatase receptor type F)
- REEP4 (receptor accessory protein 4)
- RPA1 (replication protein A1)
- RREB1 (ras responsive element binding protein 1)
- TAF6 (TATA-box binding protein associated factor 6)
- TG (thyroglobulin)
- TM4SF1 (transmembrane 4 L six family member 1)
- TMEM106C (transmembrane protein 106C)
- WNT7A (Wnt family member 7A)
- WSB1 (WD repeat and SOCS box containing 1)
- ZKSCAN5 (zinc finger with KRAB and SCAN domains 5)
- ZWINT (ZW10 interacting kinetochore protein)

Down-regulated or lower (55):
- ABCC8 (ATP binding cassette subfamily C member 8)
- ABLIM1 (actin binding LIM protein 1)
- ADAM28 (ADAM metallopeptidase domain 28)
- AHCYL2 (adenosylhomocysteinase like 2)
- ALPG (alkaline phosphatase, germ cell)
- AMBN (ameloblastin)
- ANGPTL2 (angiopoietin like 2)
- AQP1 (aquaporin 1 (Colton blood group))
- ARPC4 (actin related protein 2/3 complex subunit 4)
- AZI2 (5-azacytidine induced 2)
- BCAT1 (branched chain amino acid transaminase 1)
- BHLHE40 (basic helix-loop-helix family member e40)
- C2 (complement C2)
- CACYBP (calcyclin binding protein)
- CAPNS1 (calpain small subunit 1)
- CCDC93 (CCC complex scaffolding subunit CCDC93)
- CD4 (CD4 molecule)
- CD55 (CD55 molecule (Cromer blood group))
- CD6 (CD6 molecule)
- CEBPE (CCAAT enhancer binding protein epsilon)
- CHMP1B (charged multivesicular body protein 1B)
- CNNM3 (cyclin and CBS domain divalent metal cation transport mediator 3)
- CPS1 (carbamoyl-phosphate synthase 1)
- CPS1-IT1 (CPS1 intronic transcript 1)
- CREB1 (cAMP responsive element binding protein 1)
- CREBBP (CREB binding lysine acetyltransferase)
- CREBZF (CREB/ATF bZIP transcription factor)
- CROCCP2 (CROCC pseudogene 2)
- DEPDC5 (DEP domain containing 5, GATOR1 subcomplex subunit)
- DHX29 (DExH-box helicase 29)
- DLG3 (discs large MAGUK scaffold protein 3)
- EDNRB (endothelin receptor type B)
- ELOVL5 (ELOVL fatty acid elongase 5)
- ERN1 (endoplasmic reticulum to nucleus signaling 1)
- ESR1 (estrogen receptor 1)
- FAM13A (family with sequence similarity 13 member A)
- FERMT2 (FERM domain containing kindlin 2)
- FMO2 (flavin containing dimethylaniline monoxygenase 2)
- FUT9 (fucosyltransferase 9)
- GATD3 (glutamine amidotransferase class 1 domain containing 3)
- HDLBP (high density lipoprotein binding protein)
- HNRNPH2 (heterogeneous nuclear ribonucleoprotein H2)
- HSD17B12 (hydroxysteroid 17-beta dehydrogenase 12)
- ITGA2B (integrin subunit alpha 2b)
- LMCD1 (LIM and cysteine rich domains 1)
- NUP133 (nucleoporin 133)
- NUP93 (nucleoporin 93)
- PHKB (phosphorylase kinase regulatory subunit beta)
- RAB21 (RAB21, member RAS oncogene family)
- RLBP1 (retinaldehyde binding protein 1)
- RUVBL1 (RuvB like AAA ATPase 1)
- SORBS3 (sorbin and SH3 domain containing 3)
- TFDP1 (transcription factor Dp-1)
- TMCO1 (transmembrane and coiled-coil domains 1)
- WASHC5 (WASH complex subunit 5)

Gene list: CPC013 PC3 6H-bg fa 0953-10.0
